# CPC009 HA1E 6H-BRD-K79222491-10.0

Organism: Homo sapiens
Source: Enrichr library LINCS L1000 Chem Pert
Set type: genes differentially expressed after treatment with a drug or compound
Resource: https://clue.io/

Up-regulated or higher (92):
- DOCK9 (dedicator of cytokinesis 9)
- NR4A3 (nuclear receptor subfamily 4 group A member 3)
- PKLR (pyruvate kinase L/R)
- KAZN (kazrin, periplakin interacting protein)
- TBC1D1 (TBC1 domain family member 1)
- SASH3 (SAM and SH3 domain containing 3)
- CASP1 (caspase 1)
- IL6ST (interleukin 6 cytokine family signal transducer)
- RREB1 (ras responsive element binding protein 1)
- IGLL1 (immunoglobulin lambda like polypeptide 1)
- ITGA8 (integrin subunit alpha 8)
- ASRGL1 (asparaginase and isoaspartyl peptidase 1)
- CBLL1 (Cbl proto-oncogene like 1)
- REEP4 (receptor accessory protein 4)
- DICER1 (dicer 1, ribonuclease III)
- ECPAS (Ecm29 proteasome adaptor and scaffold)
- EID1 (EP300 interacting inhibitor of differentiation 1)
- CIB2 (calcium and integrin binding family member 2)
- XBP1 (X-box binding protein 1)
- ALDH9A1 (aldehyde dehydrogenase 9 family member A1)
- ALDOA (aldolase, fructose-bisphosphate A)
- PRAMEF11 (PRAME family member 11)
- DCUN1D4 (defective in cullin neddylation 1 domain containing 4)
- NABP2 (nucleic acid binding protein 2)
- COCH (cochlin)
- WNT7A (Wnt family member 7A)
- NR0B1 (nuclear receptor subfamily 0 group B member 1)
- IFI44L (interferon induced protein 44 like)
- IGF2R (insulin like growth factor 2 receptor)
- FGFR3 (fibroblast growth factor receptor 3)
- PATJ (PATJ crumbs cell polarity complex component)
- WSB2 (WD repeat and SOCS box containing 2)
- ZNF512B (zinc finger protein 512B)
- APOA1 (apolipoprotein A1)
- ATP2B3 (ATPase plasma membrane Ca2+ transporting 3)
- CROCCP3 (CROCC pseudogene 3)
- BCL6 (BCL6 transcription repressor)
- ARHGAP19 (Rho GTPase activating protein 19)
- PTPRC (protein tyrosine phosphatase receptor type C)
- EIF4B (eukaryotic translation initiation factor 4B)
- CALHM2 (calcium homeostasis modulator family member 2)
- NQO2 (N-ribosyldihydronicotinamide:quinone dehydrogenase 2)
- HNRNPDL (heterogeneous nuclear ribonucleoprotein D like)
- MLN (motilin)
- CLEC1B (C-type lectin domain family 1 member B)
- TGFB2 (transforming growth factor beta 2)
- ADAM17 (ADAM metallopeptidase domain 17)
- ATF7IP (activating transcription factor 7 interacting protein)
- AGER (advanced glycosylation end-product specific receptor)
- CCND2 (cyclin D2)
- ITGB2 (integrin subunit beta 2)
- NOX4 (NADPH oxidase 4)
- NR0B2 (nuclear receptor subfamily 0 group B member 2)
- IFNW1 (interferon omega 1)
- SH2D3A (SH2 domain containing 3A)
- NR3C2 (nuclear receptor subfamily 3 group C member 2)
- AHCYL2 (adenosylhomocysteinase like 2)
- OPRM1 (opioid receptor mu 1)
- CSF2RA (colony stimulating factor 2 receptor subunit alpha)
- ITGA2B (integrin subunit alpha 2b)
- EPS8L2 (EPS8 signaling adaptor L2)
- CPSF7 (cleavage and polyadenylation specific factor 7)
- RPAIN (RPA interacting protein)
- PPP1R7 (protein phosphatase 1 regulatory subunit 7)
- IGHM (immunoglobulin heavy constant mu)
- AKAP13 (A-kinase anchoring protein 13)
- CARMIL1 (capping protein regulator and myosin 1 linker 1)
- LIMK2 (LIM domain kinase 2)
- SHTN1 (shootin 1)
- RNF19B (ring finger protein 19B)
- IQCC (IQ motif containing C)
- IFT122 (intraflagellar transport 122)
- RPA1 (replication protein A1)
- MOG (myelin oligodendrocyte glycoprotein)
- ALMS1 (ALMS1 centrosome and basal body associated protein)
- WASHC3 (WASH complex subunit 3)
- NR3C1 (nuclear receptor subfamily 3 group C member 1)
- PRPF18 (pre-mRNA processing factor 18)
- FASTKD5 (FASTK mitochondrial RNA regulator 5)
- PHC1 (polyhomeotic homolog 1)
- NUDT7 (nudix hydrolase 7)
- TP53AIP1 (tumor protein p53 regulated apoptosis inducing protein 1)
- LIMCH1 (LIM and calponin homology domains 1)
- ATOSB (atos homolog B)
- NPEPL1 (aminopeptidase like 1)
- IER3IP1 (immediate early response 3 interacting protein 1)
- HNF4A (hepatocyte nuclear factor 4 alpha)
- ZBTB24 (zinc finger and BTB domain containing 24)
- FOXM1 (forkhead box M1)
- ID4 (inhibitor of DNA binding 4)
- MSX1 (msh homeobox 1)
- KDM4C (lysine demethylase 4C)

Down-regulated or lower (226):
HDC, DAG1, KLHL21, OXA1L, DNAI2, GP2, ZNF586, ADAM22, CD28, ELAC1, RAB3GAP1, AKT3, ATAD3A, BHLHE40, AMACR, DEPDC5, CCND3, BAP1, EED, CCT8, HCN2, DCLK2, BMAL2, ARMC9, ALX3,
RECK, HEG1, CSNK1A1, EVL, FDFT1, HIKESHI, ATPAF2, GRAMD1C, CD3G, CTRL, ISOC1, TSR3, ASPHD1, GADD45A, METRN, DNALI1, EML4, B4GALT1, PHGDH, ATXN7L1, AP3S2, DAPP1, LIPA, ADSL, ABCC3,
PSIP1, ARHGEF40, TCERG1, HCG4, ARHGAP26, GNA12, FBXL12, KIF14, GNAL, CCNL1, CHTOP, CRB1, AKR1A1, ESR1, KCNC3, GK, ASB1, OGFOD3, SH3BP5, CA12, PPP1R17, BSPRY, NUS1P3, CAMK1G, ABCF1,
SQOR, CPS1, MAP2K5, DHRS11, ARIH2, ATP2B4, HROB, CCNT2, BCR, INPP1, JMJD6, DMAC2L, NNT, RXYLT1, AMDHD2, NUDT21, PSMD9, DHX34, MNAT1, SLC25A14, HDGFL3, JPT2, RPN1, FAM149A, BTG3,
STUB1, RALA, GABRA5, FNBP1, BBS9, FLAD1, CYRIA, TMCO1, GLUL, ARSL, COPS7A, FLOT1, WASHC5, FCHSD2, CLDN11, CALCA, GJC2, CASP6, CROCC, CHI3L1, LYRM1, CYP2A7, PTK2B, CD163, FTCD,
LRPAP1, HBS1L, DNAJA3, RHOV, BNIP3L, FUBP1, STAT3, DOC2B, DNAL4, CCN2, EGFR, CYP3A43, AASS, XPO7, RAC2, KAT6A, CRIM1, ARHGAP25, CHIC2, ACADL, SORBS3, FMNL1, ARHGAP28, B3GALNT1, CREBZF,
ATP6AP2, FCAR, ABCD2, EDA, DAXX, COL9A2, CEP85, GNAS, FGFR1, HSD17B11, HTATSF1, CDC37, CCHCR1, FOXG1, JADE2, GJB1, AGRP, ADAMTS2, AQP1, APRT, ACAP1, CEP135, DNAH3, CALCOCO1, EML3,
CYLD, GET1, ADCY10, ANKRD36BP2, ANXA5, REG1CP, GOLPH3L, FZD8, ABCA1, ARL4D, ANO2, CSNK2A1, CYP4A11, GYPA, DUS1L, DLEC1, ANGPTL2, NOP16, RAD51C, MYL9, BABAM2, CSH1, CALU, NREP, DDX19A,
DNASE1L1, HSF1, ABCA5, ANKRD10, CASP3, NUP93, ALOX12, NALF2, CLCN4, KHDC4, FAM162A, TP53BP1, SMNDC1, DYRK1B, FGFR2, AKIRIN2-AS1, ASMTL-AS1, CDC42BPA, STAT5B, FUT7, CALM3, HFE, PAXBP1, DYNLL1, AUP1,
CD59
